# MAMSTR

Organism: Homo sapiens
Source: Harmonizome dataset CM4AI KOLF21J CRISPRi Gene Perturbation Atlas
Set type: gene perturbation
Association: gene-gene perturbation associations by differential expression of gene A following perturbation of gene B
Measurement: gene expression by RNA-seq

MEF2 activating motif and SAP domain containing transcriptional regulator.  (NCBI Entrez Gene Database, 284358)

Increased expression (202):
FER1L6, CD163, ZNF662, TM4SF5, SSTR1, RIMBP2, PCDHGB3, SIRPB1, UMOD, PPP1R9B, KLRK1, CFHR3, PDE6C, CEMP1, SLC26A9, SIGLECL1, CTRC, ADGRE1, IZUMO3, LRRC14B, APLN, PAX5, BMP5, MYL2, ITIH2,
MANF, STEAP4, SPAG8, LOC102724877, FGF6, CAPS, MPO, ARHGAP36, TAS2R1, OTUD6A, C1orf141, KCNE4, DPPA3, WNT8B, TAS2R19, NPR3, ACKR5, SELE, ZNF728, SRGN, OR6F1, MYPN, DOK7, TNIK, IMPG1,
TMEM275, VEGFD, SPMAP2L, PNMA6F, DUSP13B, FAM246C, H4C14, NFILZ, CBY2, DUSP29, ZNF705D, GATA1, CSAG1, PTPRH, GGT5, GGT6, PCDHA7, PCDHA2, LOC390937, FPR3, TAS2R3, CLIP4, C3orf80, CSAG2, RNF183,
TINAG, PLB1, EXOC3L4, C1QL2, IL4, SCN10A, PLVAP, WFDC11, SERPINB11, PRSS51, RUFY4, WFDC9, DAW1, SP100, SLITRK1, CYP2C19, HPD, APOL4, RGS8, TPSAB1, EDN3, CIDEC, SMIM22, SLC17A8, NT5C1A,
ETNPPL, CTSE, DQX1, CST1, DLX3, CLDN34, LCT, SPATA31E1, MR1, GP1BB, MAGED4B, SLC34A1, MOBP, OR51I1, LAMB4, NLRP5, NIPAL4, CACNG3, C10orf53, BOD1L2, OR2F1, NPY2R, GOLGA8N, ART1, ISLR2,
AZU1, SERPINB2, TCN1, IFNE, PAGE4, PRR35, TRIM55, SLX1A, ESPNL, FAM209A, ANKS4B, PF4V1, APBB1IP, ANGPTL3, CASQ2, NLRP7, USH2A, INHA, NBPF11, PRB2, BOC, TMEM130, CTDSP2, MORC3, H2AC13,
KLHL14, SH3RF3, DCAF8, PCYOX1, NUDT16, PLEKHH2, ADCY4, SNX7, C1orf56, B3GALT2, OR51M1, DSC2, LYPD6, PER1, RBM42, SLC25A36, KCNH7, CDC42SE1, HSPA14, BOLA2B, CCDC91, HELZ2, DPY19L2, VPS35L, SBF1,
CAD, SSC4D, ZNF22, CTIF, ANKRA2, RAD17, IFT56, CNOT4, RUSC1, ALDH8A1, ANKRD42-DT, ARRDC2, SMIM31, ATG16L2, SGPP2, LOC124900192, FRMPD1, INHBA, UPK3B, TMEM169, ZFTRAF1, ITPRIPL1, GTF2E2, GALNT1, NTSR1,
MAGI2, RAD23B

Decreased expression (113):
- FAM131A (family with sequence similarity 131 member A)
- RENBP (renin binding protein)
- ADNP2 (ADNP homeobox 2)
- TTBK1 (tau tubulin kinase 1)
- CXCR4 (C-X-C motif chemokine receptor 4)
- HAP1 (huntingtin associated protein 1)
- PRRT4 (proline rich transmembrane protein 4)
- MMP23B (matrix metallopeptidase 23B)
- CFAP61 (cilia and flagella associated protein 61)
- NPIPB7 (nuclear pore complex interacting protein family member B7)
- ZNF396 (zinc finger protein 396)
- TENT5C (terminal nucleotidyltransferase 5C)
- ARSA (arylsulfatase A)
- LMO1 (LIM domain only 1)
- C19orf67 (chromosome 19 open reading frame 67)
- ARSI (arylsulfatase family member I)
- PDZD9 (PDZ domain containing 9)
- GNAT2 (G protein subunit alpha transducin 2)
- GAD2 (glutamate decarboxylase 2)
- SLC22A7 (solute carrier family 22 member 7)
- LRRC10B (leucine rich repeat containing 10B)
- LVRN (laeverin)
- RPH3A (rabphilin 3A)
- OIT3 (oncoprotein induced transcript 3)
- ICAM1 (intercellular adhesion molecule 1)
- ABCC3 (ATP binding cassette subfamily C member 3)
- CSP2 (CS pseudogene 2)
- PEAK3 (PEAK family member 3)
- CRACDL (CRACD like)
- DNAAF1 (dynein axonemal assembly factor 1)
- TTK (TTK protein kinase)
- WNT16 (Wnt family member 16)
- LRRC73 (leucine rich repeat containing 73)
- PRR4 (proline rich 4)
- SLC9A2 (solute carrier family 9 member A2)
- DMTF1 (cyclin D binding myb like transcription factor 1)
- PCDHB13 (protocadherin beta 13)
- COX7A1 (cytochrome c oxidase subunit 7A1)
- EDAR (ectodysplasin A receptor)
- GJA9 (gap junction protein alpha 9)
- SPATA31H1 (SPATA31 subfamily H member 1)
- ASCL2 (achaete-scute family bHLH transcription factor 2)
- TMEFF1 (transmembrane protein with EGF like and two follistatin like domains 1)
- ACSM1 (acyl-CoA synthetase medium chain family member 1)
- BAIAP3 (BAI1 associated protein 3)
- SPEF1 (sperm flagellar and cilia associated 1)
- CNR2 (cannabinoid receptor 2)
- SULT2A1 (sulfotransferase family 2A member 1)
- NTN5 (netrin 5)
- CAMK2B (calcium/calmodulin dependent protein kinase II beta)
- OXER1 (oxoeicosanoid receptor 1)
- PCDHGB1 (protocadherin gamma subfamily B, 1)
- LMOD3 (leiomodin 3)
- IGFLR1 (IGF like family receptor 1)
- TM2D1 (TM2 domain containing 1)
- SGSH (N-sulfoglucosamine sulfohydrolase)
- AQP3 (aquaporin 3 (Gill blood group))
- RPF2 (ribosome production factor 2 homolog)
- TTC4 (tetratricopeptide repeat domain 4)
- FOSL2 (FOS like 2, AP-1 transcription factor subunit)
- AJUBA (ajuba LIM protein)
- NME7 (NME/NM23 family member 7)
- SRCIN1 (SRC kinase signaling inhibitor 1)
- NRSN2 (neurensin 2)
- FBLIM1 (filamin binding LIM protein 1)
- FLII (FLII actin remodeling protein)
- CFAP69 (cilia and flagella associated protein 69)
- REPS1 (RALBP1 associated Eps domain containing 1)
- OR56A1 (olfactory receptor family 56 subfamily A member 1)
- GABRA1 (gamma-aminobutyric acid type A receptor subunit alpha1)
- REC8 (REC8 meiotic cohesin complex component)
- GPR68 (G protein-coupled receptor 68)
- BLTP2 (bridge-like lipid transfer protein family member 2)
- INSL6 (insulin like 6)
- MARCHF8 (membrane associated ring-CH-type finger 8)
- GADD45A (growth arrest and DNA damage inducible alpha)
- SSC5D (scavenger receptor cysteine rich family member with 5 domains)
- ERCC6L2 (ERCC excision repair 6 like 2)
- ZBTB26 (zinc finger and BTB domain containing 26)
- H3C6 (H3 clustered histone 6)
- UNC93B1 (unc-93B1 regulator of TLR signaling)
- GALR1 (galanin receptor 1)
- PRMT3 (protein arginine methyltransferase 3)
- EPS15 (epidermal growth factor receptor pathway substrate 15)
- MTF1 (metal regulatory transcription factor 1)
- LIPT1 (lipoyltransferase 1)
- PRMT5 (protein arginine methyltransferase 5)
- ZNF354A (zinc finger protein 354A)
- ALG11 (ALG11 alpha-1,2-mannosyltransferase)
- UNG (uracil DNA glycosylase)
- PREPL (prolyl endopeptidase like)
- PIK3R3 (phosphoinositide-3-kinase regulatory subunit 3)
- ZNF506 (zinc finger protein 506)
- FA2H (fatty acid 2-hydroxylase)
- POLD1 (DNA polymerase delta 1, catalytic subunit)
- TMEM63A (transmembrane protein 63A)
- MRM3 (mitochondrial rRNA methyltransferase 3)
- BMPR1B (bone morphogenetic protein receptor type 1B)
- MTX1 (metaxin 1)
- ADAM17 (ADAM metallopeptidase domain 17)
- ZNF324 (zinc finger protein 324)
- MT1F (metallothionein 1F)
- STRN4 (striatin 4)
- RFX4 (regulatory factor X4)
- ZSCAN5A (zinc finger and SCAN domain containing 5A)
- NLRP10 (NLR family pyrin domain containing 10)
- GET4 (guided entry of tail-anchored proteins factor 4)
- SVOP (SV2 related protein)
- DBR1 (debranching RNA lariats 1)
- STON2 (stonin 2)
- ARHGEF35 (Rho guanine nucleotide exchange factor 35)
- STXBP5 (syntaxin binding protein 5)
- SRP68 (signal recognition particle 68)
